# Cell-essential and growth restrictive genes in established tumors in vivo in YUMM1.7

Organism: Mus musculus
Source: BioGRID ORCS
Library: Targeted CRISPRn library in CRISPR-StAR vector (Elling, 2024) (CRISPRn, knockout, Cas9)
Format: Pool, positive and negative selection
Genes scored: 538
Analysis: CRISPR-StAR–MAGeCK analysis pipeline
Hit criterion: Score.1 (Log2FC) < -1.5 OR Score.1 (Log2FC) > 1.0
Study: Uijttewaal ECH (2024), PMID 39681701

The authors screened for genes whose KO resulted in decreased (negative log2fc) or increased (positive log2fc) proliferation in established tumors from Yumm1.7 450R mouse melanoma cells injected into Rag2-/- mouse models using CRISPR-StAR

Hits (136):
- Atp2b1 (ATPase, Ca++ transporting, plasma membrane 1): Log2FC -7.34
- Psmb3 (proteasome (prosome, macropain) subunit, beta type 3): Log2FC -6.95
- Cklf (chemokine-like factor): Log2FC -6.57
- Hspa5 (heat shock protein family A (Hsp70) member 5): Log2FC -6.16
- Pola1 (polymerase (DNA directed), alpha 1): Log2FC -6.08
- Taf1d (TATA-box binding protein associated factor, RNA polymerase I, D): Log2FC -5.88
- Atp5po (ATP synthase peripheral stalk subunit OSCP): Log2FC -5.8
- Tuba1b (tubulin, alpha 1B): Log2FC -5.75
- Aip (aryl-hydrocarbon receptor-interacting protein): Log2FC -5.63
- Aurka (aurora kinase A): Log2FC -5.62
- Ogdh (oxoglutarate (alpha-ketoglutarate) dehydrogenase (lipoamide)): Log2FC -5.58
- Pole2 (polymerase (DNA directed), epsilon 2 (p59 subunit)): Log2FC -5.54
- Psma1 (proteasome subunit alpha 1): Log2FC -5.46
- Atp5f1d (ATP synthase F1 subunit delta): Log2FC -5.19
- Zbtb10 (zinc finger and BTB domain containing 10): Log2FC -5.14
- Ptpn23 (protein tyrosine phosphatase, non-receptor type 23): Log2FC -5.03
- Uba6 (ubiquitin-like modifier activating enzyme 6): Log2FC -4.97
- Ndufa1 (NADH:ubiquinone oxidoreductase subunit A1): Log2FC -4.96
- Lonp1 (lon peptidase 1, mitochondrial): Log2FC -4.86
- Stk11 (serine/threonine kinase 11): Log2FC -4.85
- Chmp3 (charged multivesicular body protein 3): Log2FC -4.79
- Tmem41b (transmembrane protein 41B): Log2FC -4.78
- Birc6 (baculoviral IAP repeat-containing 6): Log2FC -4.71
- Nup54 (nucleoporin 54): Log2FC -4.6
- Ube2h (ubiquitin-conjugating enzyme E2H): Log2FC -4.53
- Atp5me (ATP synthase membrane subunit e): Log2FC -4.35
- Ndufa8 (NADH:ubiquinone oxidoreductase subunit A8): Log2FC -4.33
- Phf23 (PHD finger protein 23): Log2FC -4.22
- Cycs (cytochrome c, somatic): Log2FC -4.21
- Ndufs2 (NADH:ubiquinone oxidoreductase core subunit S2): Log2FC -4.17
- Ndufv1 (NADH:ubiquinone oxidoreductase core subunit V1): Log2FC -4.16
- Vps53 (VPS53 GARP complex subunit): Log2FC -3.94
- Uqcr10 (ubiquinol-cytochrome c reductase, complex III subunit X): Log2FC -3.93
- Cyb5r4 (cytochrome b5 reductase 4): Log2FC -3.89
- Hdac3 (histone deacetylase 3): Log2FC -3.89
- Ndufab1 (NADH:ubiquinone oxidoreductase subunit AB1): Log2FC -3.82
- Ilk (integrin linked kinase): Log2FC -3.79
- Gm10053 (predicted gene 10053): Log2FC -3.78
- Stk40 (serine/threonine kinase 40): Log2FC -3.75
- Oxa1l (oxidase assembly 1-like): Log2FC -3.72
- Gmppb (GDP-mannose pyrophosphorylase B): Log2FC -3.66
- Wdr48 (WD repeat domain 48): Log2FC -3.51
- Cmpk1 (cytidine/uridine monophosphate kinase 1): Log2FC -3.42
- Slc25a26 (solute carrier family 25 (mitochondrial carrier, phosphate carrier), member 26): Log2FC -3.41
- Prkar1a (protein kinase, cAMP dependent regulatory, type I, alpha): Log2FC -3.06
- Fxn (frataxin): Log2FC -3.05
- Dlst (dihydrolipoamide S-succinyltransferase): Log2FC -2.88
- Gabra6 (gamma-aminobutyric acid type A receptor subunit alpha 6): Log2FC -2.84
- Ndufa13 (NADH:ubiquinone oxidoreductase subunit A13): Log2FC -2.82
- Uqcrfs1 (ubiquinol-cytochrome c reductase, Rieske iron-sulfur polypeptide 1): Log2FC -2.78
- Lars2 (leucyl-tRNA synthetase, mitochondrial): Log2FC -2.63
- Ppp6r3 (protein phosphatase 6, regulatory subunit 3): Log2FC -2.62
- Cdk5r2 (cyclin dependent kinase 5, regulatory subunit 2): Log2FC -2.52
- Ndufb8 (NADH:ubiquinone oxidoreductase subunit B8): Log2FC -2.43
- Atp6ap1 (ATPase, H+ transporting, lysosomal accessory protein 1): Log2FC -2.4
- Brd2 (bromodomain containing 2): Log2FC -2.35
- Defa35 (defensin, alpha, 35): Log2FC -2.28
- Ep300 (E1A binding protein p300): Log2FC -2.2
- Ndufv2 (NADH:ubiquinone oxidoreductase core subunit V2): Log2FC -2.19
- Ltap1 (lipid transport auxiliary protein 1): Log2FC -2.19
- Mtch2 (mitochondrial carrier 2): Log2FC -2.17
- Ndufs5 (NADH:ubiquinone oxidoreductase core subunit S5): Log2FC -2.12
- Mgat1 (mannoside acetylglucosaminyltransferase 1): Log2FC -2.07
- Cnot8 (CCR4-NOT transcription complex, subunit 8): Log2FC -2.06
- Ehmt2 (euchromatic histone lysine N-methyltransferase 2): Log2FC -2.06
- Ndufb10 (NADH:ubiquinone oxidoreductase subunit B10): Log2FC -2.02
- Rnf7 (ring finger protein 7): Log2FC -1.91
- Wdr26 (WD repeat domain 26): Log2FC -1.9
- Uqcrc1 (ubiquinol-cytochrome c reductase core protein 1): Log2FC -1.89
- Piezo1 (piezo-type mechanosensitive ion channel component 1): Log2FC -1.87
- Mrpl44 (mitochondrial ribosomal protein L44): Log2FC -1.85
- Ubqln3 (ubiquilin 3): Log2FC -1.84
- Gfm1 (G elongation factor, mitochondrial 1): Log2FC -1.81
- Ndufs1 (NADH:ubiquinone oxidoreductase core subunit S1): Log2FC -1.8
- Vps36 (vacuolar protein sorting 36): Log2FC -1.78
- Ifna2 (interferon alpha 2): Log2FC -1.72
- Cox4i1 (cytochrome c oxidase subunit 4I1): Log2FC -1.71
- Cars2 (cysteinyl-tRNA synthetase 2, mitochondrial): Log2FC -1.7
- Wfdc9 (WAP four-disulfide core domain 9): Log2FC -1.67
- Kcnb2 (potassium voltage gated channel, Shab-related subfamily, member 2): Log2FC -1.62
- Opa1 (OPA1, mitochondrial dynamin like GTPase): Log2FC -1.53
- Slc35a2 (solute carrier family 35 (UDP-galactose transporter), member A2): Log2FC -1.51
- Tfb1m (transcription factor B1, mitochondrial): Log2FC -1.51
- Il1f10 (interleukin 1 family, member 10): Log2FC 1.04
- Park7 (Parkinson disease (autosomal recessive, early onset) 7): Log2FC 1.07
- Klhl22 (kelch-like 22): Log2FC 1.07
- Ndufb5 (NADH:ubiquinone oxidoreductase subunit B5): Log2FC 1.08
- Mdh1b (malate dehydrogenase 1B, NAD (soluble)): Log2FC 1.09
- Pank2 (pantothenate kinase 2): Log2FC 1.1
- Mc1r (melanocortin 1 receptor): Log2FC 1.11
- Otor (otoraplin): Log2FC 1.11
- Bid (BH3 interacting domain death agonist): Log2FC 1.11
- Apoo (apolipoprotein O): Log2FC 1.12
- mt-Nd1 (NADH dehydrogenase 1, mitochondrial): Log2FC 1.14
- mt-Nd6 (NADH dehydrogenase 6, mitochondrial): Log2FC 1.14
- Rp1 (retinitis pigmentosa 1 (human)): Log2FC 1.16
- Snca (synuclein, alpha): Log2FC 1.18
- mt-Nd5 (NADH dehydrogenase 5, mitochondrial): Log2FC 1.21
- Sp140 (Sp140 nuclear body protein): Log2FC 1.21
- Ogdhl (oxoglutarate dehydrogenase-like): Log2FC 1.22
- Rnd1 (Rho family GTPase 1): Log2FC 1.23
- Fnbp1l (formin binding protein 1-like): Log2FC 1.27
- Fndc7 (fibronectin type III domain containing 7): Log2FC 1.28
- Ube2b (ubiquitin-conjugating enzyme E2B): Log2FC 1.28
- Fgf6 (fibroblast growth factor 6): Log2FC 1.3
- Kazn (kazrin, periplakin interacting protein): Log2FC 1.31
- Gja10 (gap junction protein, alpha 10): Log2FC 1.34
- Il21 (interleukin 21): Log2FC 1.35
- Yes1 (YES proto-oncogene 1, Src family tyrosine kinase): Log2FC 1.36
- Idh2 (isocitrate dehydrogenase 2 (NADP+), mitochondrial): Log2FC 1.44
- Atp6v1c2 (ATPase, H+ transporting, lysosomal V1 subunit C2): Log2FC 1.45
- mt-Co3 (cytochrome c oxidase III, mitochondrial): Log2FC 1.47
- Mdh1 (malate dehydrogenase 1, NAD (soluble)): Log2FC 1.49
- Cd99l2 (CD99 antigen-like 2): Log2FC 1.53
- mt-Co1 (cytochrome c oxidase I, mitochondrial): Log2FC 1.59
- Sdr16c6 (short chain dehydrogenase/reductase family 16C, member 6): Log2FC 1.9
- Hrg (histidine-rich glycoprotein): Log2FC 1.91
- Leprotl1 (leptin receptor overlapping transcript-like 1): Log2FC 1.91
- Opn5 (opsin 5): Log2FC 2.01
- Rasip1 (Ras interacting protein 1): Log2FC 2.11
- Gabrr2 (gamma-aminobutyric acid type A receptor subunit rho 2): Log2FC 2.17
- Ovch2 (ovochymase 2): Log2FC 2.24
- Adam2 (a disintegrin and metallopeptidase domain 2): Log2FC 2.28
- Arih1 (ariadne RBR E3 ubiquitin protein ligase 1): Log2FC 2.44
- Nup210 (nucleoporin 210): Log2FC 2.5
- Arnt (aryl hydrocarbon receptor nuclear translocator): Log2FC 2.53
- Trip12 (thyroid hormone receptor interactor 12): Log2FC 2.9
- Nf2 (neurofibromin 2): Log2FC 4.63
- Cdkn1a (cyclin dependent kinase inhibitor 1A): Log2FC 4.78
- Inppl1 (inositol polyphosphate phosphatase-like 1): Log2FC 5.23
- Stard13 (StAR related lipid transfer domain containing 13): Log2FC 5.33
- Kctd5 (potassium channel tetramerisation domain containing 5): Log2FC 5.38
- Crebbp (CREB binding protein): Log2FC 6.06
- Mapk1 (mitogen-activated protein kinase 1): Log2FC 6.34
- Dyrk1a (dual-specificity tyrosine phosphorylation regulated kinase 1a): Log2FC 6.35
- Ambra1 (autophagy/beclin 1 regulator 1): Log2FC 6.43

Cells: YUMM1.7 (Melanoma Cell Line)
Setup: Implantation to Mouse Model, 14 Days
Phenotype: cell proliferation
